# BRD-K35708212_-666_A375_6.0_h_10.0_um

Organism: Homo sapiens
Source: Harmonizome dataset LINCS L1000 CMAP Signatures of Differentially Expressed Genes for Small Molecules
Set type: small molecule perturbation
Association: gene-small molecule associations by differential expression of gene following small molecule perturbation
Measurement: gene expression by L1000 assay

Increased expression (76):
- GADD45A (growth arrest and DNA damage inducible alpha)
- SLC2A3 (solute carrier family 2 member 3)
- JUND (JunD proto-oncogene, AP-1 transcription factor subunit)
- CKS2 (CDC28 protein kinase regulatory subunit 2)
- TSC22D2 (TSC22 domain family member 2)
- DUSP1 (dual specificity phosphatase 1)
- 1060P11.3
- ATP1B1 (ATPase Na+/K+ transporting subunit beta 1)
- FOSB (FosB proto-oncogene, AP-1 transcription factor subunit)
- PLAGL1 (PLAG1 like zinc finger 1)
- TXNIP (thioredoxin interacting protein)
- HERPUD1 (homocysteine inducible ER protein with ubiquitin like domain 1)
- CD55 (CD55 molecule (Cromer blood group))
- GLS (glutaminase)
- GABPB1 (GA binding protein transcription factor subunit beta 1)
- H2BC12 (H2B clustered histone 12)
- DDIT3 (DNA damage inducible transcript 3)
- PPP1R15A (protein phosphatase 1 regulatory subunit 15A)
- ZFP36 (ZFP36 zinc finger CCCH-type)
- GMFB (glia maturation factor beta)
- KLF6 (KLF transcription factor 6)
- EGR1 (early growth response 1)
- ATF3 (activating transcription factor 3)
- INPP5A (inositol polyphosphate-5-phosphatase A)
- TUFT1 (tuftelin 1)
- MCL1 (MCL1 apoptosis regulator, BCL2 family member)
- TNFAIP3 (TNF alpha induced protein 3)
- H1-0 (H1.0 linker histone)
- SLC25A36 (solute carrier family 25 member 36)
- DUSP6 (dual specificity phosphatase 6)
- NR4A1 (nuclear receptor subfamily 4 group A member 1)
- FOS (Fos proto-oncogene, AP-1 transcription factor subunit)
- ARPP19 (cAMP regulated phosphoprotein 19)
- SPAG9 (sperm associated antigen 9)
- ATP6V1D (ATPase H+ transporting V1 subunit D)
- PTBP2 (polypyrimidine tract binding protein 2)
- KLF2 (KLF transcription factor 2)
- KDM6B (lysine demethylase 6B)
- SINHCAF (SIN3-HDAC complex associated factor)
- MAP1LC3B (microtubule associated protein 1 light chain 3 beta)
- PMAIP1 (phorbol-12-myristate-13-acetate-induced protein 1)
- RGS13 (regulator of G protein signaling 13)
- IER3 (immediate early response 3)
- MAFF (MAF bZIP transcription factor F)
- SGK1 (serum/glucocorticoid regulated kinase 1)
- UGCG (UDP-glucose ceramide glucosyltransferase)
- TIPARP (TCDD inducible poly(ADP-ribose) polymerase)
- NFKBIA (NFKB inhibitor alpha)
- YRDC (yrdC N6-threonylcarbamoyltransferase domain containing)
- CCN1 (cellular communication network factor 1)
- JUN (Jun proto-oncogene, AP-1 transcription factor subunit)
- SNAPC1 (small nuclear RNA activating complex polypeptide 1)
- RSRC2 (arginine and serine rich coiled-coil 2)
- RABGGTB (Rab geranylgeranyltransferase subunit beta)
- FHL1 (four and a half LIM domains 1)
- SMURF2 (SMAD specific E3 ubiquitin protein ligase 2)
- CSGALNACT2 (chondroitin sulfate N-acetylgalactosaminyltransferase 2)
- RGS2 (regulator of G protein signaling 2)
- NR4A2 (nuclear receptor subfamily 4 group A member 2)
- IER2 (immediate early response 2)
- KDM3A (lysine demethylase 3A)
- ADAMTS1 (ADAM metallopeptidase with thrombospondin type 1 motif 1)
- NR4A3 (nuclear receptor subfamily 4 group A member 3)
- CDC25A (cell division cycle 25A)
- SERPINB2 (serpin family B member 2)
- OGFRL1 (opioid growth factor receptor like 1)
- SMAD3 (SMAD family member 3)
- EGR3 (early growth response 3)
- CCNL1 (cyclin L1)
- PPIF (peptidylprolyl isomerase F)
- PHLDA2 (pleckstrin homology like domain family A member 2)
- CD36 (CD36 molecule (CD36 blood group))
- BRD2 (bromodomain containing 2)
- JUNB (JunB proto-oncogene, AP-1 transcription factor subunit)
- KLF4 (KLF transcription factor 4)
- NUP58 (nucleoporin 58)

Decreased expression (41):
- ANXA4 (annexin A4)
- AQP3 (aquaporin 3 (Gill blood group))
- ATF5 (activating transcription factor 5)
- ATP1A2 (ATPase Na+/K+ transporting subunit alpha 2)
- C2orf68 (chromosome 2 open reading frame 68)
- C3 (complement C3)
- C6orf62 (chromosome 6 open reading frame 62)
- CBR1 (carbonyl reductase 1)
- CBR3 (carbonyl reductase 3)
- CCNF (cyclin F)
- CFB (complement factor B)
- CHL1 (cell adhesion molecule L1 like)
- COL6A1 (collagen type VI alpha 1 chain)
- CRISP3 (cysteine rich secretory protein 3)
- DEFB1 (defensin beta 1)
- DPYSL3 (dihydropyrimidinase like 3)
- DUSP4 (dual specificity phosphatase 4)
- FANCF (FA complementation group F)
- FCGBP (Fc gamma binding protein)
- FLRT2 (fibronectin leucine rich transmembrane protein 2)
- GPM6B (glycoprotein M6B)
- HOPX (HOP homeobox)
- HSPA1A (heat shock protein family A (Hsp70) member 1A)
- HSPA8 (heat shock protein family A (Hsp70) member 8)
- IDH1 (isocitrate dehydrogenase (NADP(+)) 1)
- JADE2 (jade family PHD finger 2)
- KEAP1 (kelch like ECH associated protein 1)
- NRCAM (neuronal cell adhesion molecule)
- PCSK1 (proprotein convertase subtilisin/kexin type 1)
- PDE4B (phosphodiesterase 4B)
- PLK1 (polo like kinase 1)
- PODXL (podocalyxin like)
- PTPRN2 (protein tyrosine phosphatase receptor type N2)
- RAMP1 (receptor activity modifying protein 1)
- SCGB2A1 (secretoglobin family 2A member 1)
- SCNN1A (sodium channel epithelial 1 subunit alpha)
- SLC26A2 (solute carrier family 26 member 2)
- SRGN (serglycin)
- THAP11 (THAP domain containing 11)
- TNFSF10 (TNF superfamily member 10)
- UCHL1 (ubiquitin C-terminal hydrolase L1)
